A549 EED226 10NM 24H
Homo sapiens, Enrichr library Sciplex Drug Perturbation Signatures 2025

Set type: genes differentially expressed after treatment with a drug or compound
Resource: https://jaspar.elixir.no/

Up-regulated or higher (498):
ECT2, MYLK, MGST1, IQGAP2, SRPK2, MBOAT7, NOL10, CPLX2, H1-10, LARP1B, PPIG, CD320, PPP1CC, SULF2, CCDC93, SCAF11, MRTFA, PKP4, NQO1, MGAT5, PDS5A, TBK1, ECE1, CENPK, TKT,
CELSR1, MYO19, PHF14, TRPC4AP, HNRNPA2B1, RABL6, MPZ, MAPKAP1, S100A10, TGFBR2, PSMC4, XRN2, EXOC2, NR2C1, DNAJC7, OSBPL10, IL6ST, RPS11, CEP128, RBPMS, PSME4, FAT1, EIF3D, EMP2, SAFB2,
RNF213, TRAPPC9, DENND5B, GSK3B, CMIP, PRKCI, TPR, SLK, SLC30A6, MED13L, SLC20A2, TRIP12, SLC45A4, PRC1, PKN2, ANXA2, UBR5, FLNA, DLG1, SNX1, MARK2, PHACTR4, RGS3, MTREX, ACYP2,
HSP90AA1, KRT81, SIRT1, ALDH3A1, MCMBP, CDKAL1, PDE3A, KMT2A, POLD1, GPATCH2, DSTYK, PHC3, FADS2, SP3, NEO1, CDK13, PGAP1, TET3, CDC25C, POFUT1, INO80, PCNX2, NDUFS5, CYP4F12, NEK6,
UIMC1, TM4SF1, EIF4E, EIF3A, ATG7, EIF2AK2, SOCS4, ATP11C, KIF5B, CLASRP, TPM4, APTX, AKR1C1, RHOF, PRMT2, SBF2, H3-3B, INSR, CHD1L, RPS9, NRCAM, YWHAE, MAP3K20, KPNB1, SLC30A7,
PRKCA, CHCHD3, MRPS18B, CLDN2, PUS7, UVRAG, RAB11FIP3, SMIM14, TMSB10, AGAP1, TPM3, SPTAN1, ANXA7, TTC3, SANBR, KCNQ5, FTL, USP40, ATXN10, NAP1L1, UBE2R2, FRMD5, TMEM245, TFRC, FAM193A,
NFX1, LRP6, PTK2, PSD3, BNIP2, MUC5AC, LEMD3, ULK4, FAM13A, PAK4, SLIT3, MTDH, MYEF2, MRPL13, BCAR3, CDYL, ARIH2, NUP153, COL5A2, RPS24, GAPDH, SND1, ANKMY1, SFXN4, NFIA,
MAP3K9, ATAD2, TMSB4X, THSD4, AZIN1, VCL, NDFIP1, RNASEH1, MYO9B, MLEC, RBM15, RPL39, XRCC6, SRRM1, CHD9, GTSE1, RNASE12, NMT1, ADAM9, RPL12, XPR1, CRK, PATJ, MAGI3, POLA1,
ASPH, HSP90B1, TFDP2, HSPH1, UBB, RAPGEF1, MASTL, MYH14, FOXP1, ARID4B, SETD2, SETD5, NUDT19, RSL1D1, RABGAP1L, RPS19, YME1L1, CFAP44, PMEPA1, CCND1, CENPP, CNTLN, HSPA9, GNAQ, COPB1,
SPPL3, CLINT1, RPS29, ZC3H7A, LARS2, NUFIP2, UBE2O, TOP2A, AP1S3, STAM2, DNM2, ZSWIM5, TM4SF20, SLC12A2, ACVR1, CCNT1, DCAF7, TRA2A, EIF2S3, CHSY1, BRCA1, TRAPPC8, PRELID2, RCN1, NCAPG2,
CENPF, SPG7, AGO2, NF1, ASH2L, IQGAP1, MZT2A, RAB3GAP2, VKORC1L1, DNMBP, ZNF292, AFTPH, KRT7, OTUD4, KIF4A, GRIN2B, TLE5, ANP32A, UBE2E3, RTN3, UBA2, RNGTT, FMNL3, KNL1, KANSL1,
MYO5A, LUC7L, SRC, ATP5F1A, KRT8, RPS3, DENND5A, UGGT1, MARK3, AKR1C3, LIN52, CTSD, DARS1, USP1, UBL4A, LARP1, KDM6A, ZFAND3, MB21D2, JPT1, PARD6B, UBAP2, CISD1, BASP1, DCAKD,
WDR41, UBN1, IFT56, PPFIA1, NSMCE2, RAB6A, GABRB3, CWC27, FOXM1, COX6A1, GIPC1, ADNP, IMMP2L, AKAP9, GEN1, TOP3A, EXOC4, RPS14, DTNB, AP1M2, MIPOL1, DST, WWC1, DDX6, ANXA1,
RAPGEF2, LIN7A, NSD2, PHLPP1, SLX4IP, POLR2L, NOLC1, EIF3M, SFTPA2, RNF43, PDCD11, DIAPH2, DNAJB6, KNTC1, HSPA5, MRTFB, SHTN1, TUBB4B, GPC6, GGA2, ABR, TBCK, SUFU, SRGN, CKAP5,
EXT1, CELSR2, USP32, BMPR1A, TBC1D5, BSG, SIN3A, RPL37, MBD5, HAUS8, HACD3, MCU, FASTKD1, PSMA5, EHBP1L1, PTMA, RIN3, URM1, ELOVL6, AP2B1, KRT18, RPLP1, MIS18BP1, CSGALNACT1, ROCK2,
CD2AP, EIF4B, SCARB2, SIK3, MBTPS1, SEC22A, DSPP, NCAPD2, WWOX, MAP2K1, BAZ1B, HELLS, SOS1, CBFB, DDX52, WASF2, NAV1, SPC24, ZNRF3, NUDCD3, C2CD3, RECQL, MCM4, NFIB, CAPN2,
RNF115, RERE, SETX, POLR1A, CASK, KIF2A, SPC25, STK10, TBC1D22A, ZFX, HDAC2, ZNHIT6, BICD1, CDC42BPB, VCAN, PPIB, CHPT1, SENP1, XPO1, IDH3G, SLC23A1, SCD, CYP4F11, VDAC2, PVR,
NOP58, SGPP1, ZNF704, SMARCC2, SDCCAG8, FBXO28, MACROH2A1, MAST4, HDAC4, MTBP, RPL13A, NCOR2, PCBP2, GNPDA1, BRIP1, ICE2, EIF1, CLTC, TSEN2, EEF1B2, ALDH1A1, PPP3CA, GCLM, KIF14, MTA3,
ALDH3B1, ENO1, HNRNPU, AOPEP, ANKFY1, ATL2, SGO2, MRPS9, ATP2B1, NDUFA1, AKR1B10, USP8, GRID1, UPF2, ARHGAP35, USP7, ASAP1, RPS23, ZC3H18, MGA, ASH1L, PBX1, PTRH2, PTEN, HSP90AB1,
PPIL2, C2CD2, ARIH1, FAF1, NLN, AHSA1, PCSK5, RPS6, ZFHX3, YAP1, MDN1, PRIM2, PTGES3, NDUFS4, APBA2, TFAP2A, ABI2, COX8A, CENPI, REV3L, FBXO42, MLLT3, AGR2

Down-regulated or lower (500):
TSC22D1, CDC50A, ABTB2, HIP1, TFPI, PCMTD1, IST1, RHOT1, RABEP1, PLXNA2, GLIS3, SH3RF1, SRSF4, RTTN, ITGA3, GPRC5A, ARHGAP26, PAQR5, UBE2E2, ACTN4, IGFBP3, IDI1, GLS2, PDIA4, PPP6R3,
RHPN2, EEF2, CNKSR3, ERCC3, RPTOR, CAPRIN1, PSMF1, EPHA2, CALM1, CNTN1, CP, COX6B1, CCDC146, ZZEF1, SMAD5, RAB7A, KLF5, ARHGEF28, QSER1, RUFY2, TCF12, SCRN1, ZNF148, CACNA2D1, SYBU,
ABCA3, BLTP1, RPS21, ZKSCAN1, TRIM44, PRKCSH, USP22, PLCB1, SUCLG2, EREG, SCCPDH, OSBPL3, EIF3H, SLC35F5, AKAP12, GTF2F1, EYA4, SSR1, TUT4, TRIM56, TMTC2, CACNA1D, DUSP4, PIGF, SHLD1,
TMEM230, WDR44, RBFOX3, GLYR1, FRMD3, HERC2, ILRUN, COX7A2L, MINDY2, MYO1E, CDKL5, ARID2, CA12, USP9X, ZNF652, DNM1L, CLASP2, KHSRP, INVS, WAPL, DGKD, SLC22A3, JUP, MAP4K4, KIF13B,
PTPRK, SYT1, PRDX1, LMAN1, RAPH1, MVP, NCOA7, SPATS2, PDE10A, RPS2, RUSC2, TNS3, UNC13A, CYBA, VTA1, PRRC2B, MPRIP, BRD10, TADA2A, SNRPA1, ZCCHC8, STX8, CEACAM19, PITPNA, SESTD1,
TTC7A, PPP2R5E, BCL2L1, DNMT3A, AK1, ZNF207, NUP133, THSD7A, TM4SF4, ARL15, EDN1, GGNBP2, LYN, ANAPC11, SPAG9, NGLY1, MAPK10, ABCC3, ZNF644, AKR1C2, ACTG1, RIC1, GCLC, CD81, CXADR,
SEPTIN6, SHLD2, PIBF1, S100A6, HOMER2, AHI1, USP37, NFATC2IP, TANK, NR1D2, ANKRD11, CYSTM1, TAF15, LRRK2, NRG1, KIF13A, NUMB, ATP8B1, PREPL, CUX1, ATOSA, MPG, CST3, FOCAD, RDH10,
FNDC3B, RSPO3, CAMK2N1, CSTPP1, IWS1, SPIRE1, LAMA5, VPS13B, NTN4, RASSF9, SPRED2, TFCP2, MFHAS1, YWHAQ, NHS, STRN3, NCOA2, CLMN, EIF5B, PPP1R21, ANKRD17, GRB14, KDELR1, UTRN, PYGL,
RBMS1, AMBRA1, CCM2, SLC44A1, TBC1D8, PAN3, MICU1, UBE3A, PRKD3, IGF2BP2, TTC28, EIF2AK1, EEIG1, PTGS2, HIPK2, PON2, PPP4R1, NOSTRIN, FGA, MUC5B, LIMS1, SERBP1, LRP1B, MACROD2, EGLN1,
ARHGAP5, AKT3, ARRB1, DIP2B, GCNT2, ARHGAP12, LASP1, COA1, IER2, PAPOLA, CLU, ZFP64, TPI1, ACACA, PTPRA, EPB41L5, SHANK2, STK24, MAP3K11, ITSN1, PMM2, TUBGCP2, DERA, PLEKHA5, ETNK1,
R3HDM1, AVL9, ADGRG6, TXNRD1, NR3C1, AMIGO2, RRBP1, DSCAML1, R3HDM2, MAP3K2, ELOF1, GNA12, TUBGCP5, LIMCH1, DNAJC11, RSRC1, PCCA, SLC38A1, TPM1, RARRES1, TPT1, BMPR2, PCDH9, RTN4, INF2,
PIKFYVE, RPS16, BICC1, FGB, EHBP1, RPS18, BRMS1L, AKAP13, AAK1, IGFBP4, KCNT2, SLC35F3, METTL16, SLA2, TBL1X, MYOF, NCEH1, INPP4B, GATAD2A, UNC13B, EFNA5, BPTF, RBBP8, ABCC2, SPATA17,
HIF1A, GULP1, KIF3C, PPP1R9A, HECTD4, SYAP1, SPIDR, PICALM, RNF216, EPN2, CAV1, GPATCH8, NFAT5, PRKDC, APP, PPP1R12A, FCHSD2, SYNRG, NBEA, BCAS3, BMPR1B, OPHN1, NR6A1, SQSTM1, RACK1,
PDE4D, CLASP1, CYP24A1, HERC4, TSG101, ARID4A, UBE2H, FILIP1, PPM1G, USP3, CYRIB, PTPRJ, STAT3, GALNT1, DDX46, CNOT1, LUZP1, CUL3, SLC16A4, METTL8, NPLOC4, PHGDH, EPS8, LRPPRC, LIMD1,
ERN1, DOCK8, TBL1XR1, SKIL, PARN, FAM20B, ZFAND6, MITF, MTHFD1L, RBM6, RPL5, MBNL1, C5, MTCL1, CD63, SLC7A5, GBE1, BCL9L, PDZD8, LRCH3, CDA, ZMAT4, PLAUR, PARD3B, ZSWIM7,
KLHL24, SETBP1, NR4A2, SMAD3, CDC42SE2, STT3B, DOCK5, UBE2K, KLHL5, MDM2, LYPLA1, USP36, PPP2R5A, DSTN, FAM107B, DDX56, ERCC1, GRK3, ERC2, CD44, CADM2, LAMP2, USP47, URI1, PLS3,
MORF4L2, PALLD, TMOD3, EPB41, CHST11, SEC31A, KAT6A, SECISBP2, TGM2, LAMB1, PAFAH1B1, LPGAT1, LAMP1, VPS54, PTPN3, PGK1, GAREM1, HNRNPF, CFDP1, GOLGA4, FLOT2, FA2H, ZSWIM6, PDXDC1, SLC22A23,
RETREG3, PCDHB16, MAP7, CNTNAP3B, SEPTIN9, CHD7, ITGB1, YWHAB, AFF1, AHNAK2, CAPN7, RALGPS2, SIL1, NCOA3, NEDD4, RBM25, LPP, TUBD1, ADAM17, MYO1B, SENP6, CACNG8, MTUS1, SEMA4B, TPD52,
TRIO, GPCPD1, FOSL1, DCAF6, CALD1, LITAF, CCDC88A, GOLM1, CCNYL1, HGSNAT, KIAA1671, FBXL17, WWC2, PLCH1, VCP, QRICH1, KMT5B, SLC7A11, SUMF1, ABCC4, CNNM1, PPFIBP1, SMAD2, BAZ1A, PSEN1,
SLC25A21, SEL1L3, LARP4B, SEMA3C, DDX3X, PTBP3, ZBTB20, CCDC80, NSD3, TNFRSF10B, BNIP3L, SNX6, MKLN1, ATP1B1, TUBGCP3, RORA, OST4, EIF4G3, RPL37A, MED13, PHF3, TAX1BP1, MBTD1, KMT2E, CHKA
